Organism: Homo sapiens
Source: Harmonizome dataset CMAP Signatures of Differentially Expressed Genes for Small Molecules
Set type: small molecule perturbation
Association: gene-small molecule associations by differential expression of gene following small molecule perturbation
Measurement: gene expression by microarray

Increased expression (99):
NUDT18, ATG3, PHOX2B, SMARCA4, TRAPPC14, PLA2G10, FOXN3, SGSM2, ITFG2, PIN4, IL4R, CLIP4, MZT2B, NR3C1, VWA5A, PIK3R2, MMP15, HMGXB3, INTS7, FGFR2, RPS3A, XK, PTPRU, LMNA, STARD5,
SEMA4D, R3HDM1, TXNL4A, BSPRY, EPHB4, ZNF134, NAIP, RAC3, ZNF250, ZDHHC14, FCF1, UTP25, N4BP1, OGFR, SOD2, MINDY3, ZNF34, ALOX12P2, USP36, CHST11, CFLAR, CLN8, SEMA4A, NR6A1, FANCA,
USB1, CBX7, SPTLC2, LDB1, B4GALT1, GEM, RNF125, FLOT2, SSX2IP, VASH2, HLA-E, KYAT1, URB1, CEP152, SREK1IP1, ZSCAN26, CAMSAP1, ELOVL2, GPR153, ELP1, HAUS2, CEP164, MTRF1L, ANP32A-IT1, UBQLN4,
TUBA3C, CARS2, NR2F6, MAN2C1, PPIL2, TAOK1, TLN2, TRAPPC9, ZNF768, KLHL24, RUFY3, ALPK1, HMOX2, CDK5RAP2, BCL7A, DTX2P1-UPK3BP1-PMS2P11, ST3GAL4, ATP9A, PDCD2, PSD3, HLA-J, SEC24D, E2F4, TRMT2A

Decreased expression (97):
- ABHD17B (abhydrolase domain containing 17B, depalmitoylase)
- ABHD4 (abhydrolase domain containing 4, N-acyl phospholipase B)
- ABLIM3 (actin binding LIM protein family member 3)
- ATP7B (ATPase copper transporting beta)
- BCL11B (BCL11 transcription factor B)
- BCL9 (BCL9 transcription coactivator)
- C1orf56 (chromosome 1 open reading frame 56)
- C5 (complement C5)
- CARD8 (caspase recruitment domain family member 8)
- CBLL1 (Cbl proto-oncogene like 1)
- CCDC91 (coiled-coil domain containing 91)
- CCP110 (centriolar coiled-coil protein 110)
- CD151 (CD151 molecule (Raph blood group))
- CEP97 (centrosomal protein 97)
- CHIC2 (cysteine rich hydrophobic domain 2)
- CISH (cytokine inducible SH2 containing protein)
- CLSPN (claspin)
- CNPY3 (canopy FGF signaling regulator 3)
- COX16 (cytochrome c oxidase assembly factor COX16)
- CPAP (centrosome assembly and centriole elongation protein)
- CPTP (ceramide-1-phosphate transfer protein)
- CUEDC1 (CUE domain containing 1)
- CYP20A1 (cytochrome P450 family 20 subfamily A member 1)
- CYP26A1 (cytochrome P450 family 26 subfamily A member 1)
- DCAF17 (DDB1 and CUL4 associated factor 17)
- DIP2A (DIP2 acetate--CoA ligase A)
- DNAL4 (dynein axonemal light chain 4)
- EHHADH (enoyl-CoA hydratase and 3-hydroxyacyl CoA dehydrogenase)
- EMD (emerin)
- FAAH (fatty acid amide hydrolase)
- FANCC (FA complementation group C)
- FBXO5 (F-box protein 5)
- FEM1C (fem-1 homolog C)
- FILIP1L (filamin A interacting protein 1 like)
- FKBP5 (FKBP prolyl isomerase 5)
- FMO4 (flavin containing dimethylaniline monoxygenase 4)
- FRS2 (fibroblast growth factor receptor substrate 2)
- FUZ (fuzzy planar cell polarity protein)
- GCHFR (GTP cyclohydrolase I feedback regulator)
- GLB1L2 (galactosidase beta 1 like 2)
- GLCE (glucuronic acid epimerase)
- GPR87 (G protein-coupled receptor 87)
- GSTM2 (glutathione S-transferase mu 2)
- HAUS6 (HAUS augmin like complex subunit 6)
- HIRA (histone cell cycle regulator)
- IFIT5 (interferon induced protein with tetratricopeptide repeats 5)
- IRX4 (iroquois homeobox 4)
- JRKL (JRK like)
- KCNF1 (potassium voltage-gated channel modifier subfamily F member 1)
- KCNJ3 (potassium inwardly rectifying channel subfamily J member 3)
- KCNMB3 (potassium calcium-activated channel subfamily M regulatory beta subunit 3)
- LCP1 (lymphocyte cytosolic protein 1)
- LMNB1 (lamin B1)
- MB (myoglobin)
- MDM4 (MDM4 regulator of p53)
- METTL2B (methyltransferase 2B, tRNA N3-cytidine)
- MKLN1 (muskelin 1)
- MRNIP (MRN complex interacting protein)
- MRPL2 (mitochondrial ribosomal protein L2)
- MT1H (metallothionein 1H)
- MTA2 (metastasis associated 1 family member 2)
- MTHFSD (methenyltetrahydrofolate synthetase domain containing)
- MVD (mevalonate diphosphate decarboxylase)
- NALF2 (NALCN channel auxiliary factor 2)
- NECAB3 (N-terminal EF-hand calcium binding protein 3)
- NR2C2 (nuclear receptor subfamily 2 group C member 2)
- OSMR (oncostatin M receptor)
- OXTR (oxytocin receptor)
- PARD6A (par-6 family cell polarity regulator alpha)
- PARP12 (poly(ADP-ribose) polymerase family member 12)
- PEX26 (peroxisomal biogenesis factor 26)
- PLEKHB1 (pleckstrin homology domain containing B1)
- PNPLA6 (patatin like domain 6, lysophospholipase)
- POLR3D (RNA polymerase III subunit D)
- PRSS8 (serine protease 8)
- PSKH1 (protein serine kinase H1)
- RFX7 (regulatory factor X7)
- RPL23AP7 (ribosomal protein L23a pseudogene 7)
- RRP9 (ribosomal RNA processing 9, U3 small nucleolar RNA binding protein)
- SAMHD1 (SAM and HD domain containing deoxynucleoside triphosphate triphosphohydrolase 1)
- SARS2 (seryl-tRNA synthetase 2, mitochondrial)
- SIDT1 (SID1 transmembrane family member 1)
- SLC16A2 (solute carrier family 16 member 2)
- SLC35C1 (solute carrier family 35 member C1)
- SMPDL3B (sphingomyelin phosphodiesterase acid like 3B)
- SOX12 (SRY-box transcription factor 12)
- STEEP1 (STING1 ER exit protein 1)
- SUV39H2 (SUV39H2 histone lysine methyltransferase)
- TESK1 (testis associated actin remodelling kinase 1)
- THNSL1 (threonine synthase like 1)
- TNRC6B (trinucleotide repeat containing adaptor 6B)
- TRAPPC11 (trafficking protein particle complex subunit 11)
- TRNAU1AP (tRNA selenocysteine 1 associated protein 1)
- TTC4 (tetratricopeptide repeat domain 4)
- ZNF574 (zinc finger protein 574)
- ZNF639 (zinc finger protein 639)
- ZNF675 (zinc finger protein 675)

Set: bucladesine-959
